ERLEC1
Homo sapiens, CM4AI KOLF21J CRISPRi Gene Perturbation Atlas, Harmonizome

Up-regulated genes (240):
AADACL4, ABCA9, ADAMTSL5, AGXT2, AKR1B15, ANKS4B, ANXA10, ANXA13, APOA1, APOBEC1, APOL1, AQP9, ARHGAP4, ARL6IP4, ASB4, ATAD2B, ATOH7, ATP1B1, BANK1, BEAN1, BMX, BNIP1, C11orf16, C16orf78, C1orf141,
C2orf66, C9orf43, CABCOCO1, CAGE1, CATSPER3, CCDC154, CCL17, CCL2, CD177, CD3G, CEACAM1, CFAP251, CFAP65, CFAP97D2, CHD4, CHRNB2, CLDN9, COL6A2, CPLANE2, CPNE2, CREB3L3, CREBBP, CRYBA1, CRYBB2, CSNK1D,
CTSF, CTSS, CWH43, CX3CL1, DDI1, DDX43, DDX53, DHH, DHX58, DLK2, DNAAF19, DRP2, DSG3, DST, DUS4L, DYRK3, ELOVL3, ERICH6B, ERVW-1, F10, F7, FAM110C, FBXL15, FBXO40, FNDC8,
FOLR1, FOXC1, FOXQ1, FYB2, GABRA6, GALNT15, GATA5, GBP6, GCSAM, GFER, GFI1B, GH1, GH2, GLT6D1, GLYATL1B, GMNC, GPR137C, GPR149, GPX5, GUCY1B1, GUCY2D, H3-7, H3C13, H3C3, HEPH,
HGS, HHATL, HIGD1C, HKDC1, HMGCLL1, HMGN1, HORMAD1, HPS5, HSD17B13, HSPA12A, HTR1B, IFNE, IL13RA2, IL4, ISOC2, KISS1, KRT72, LHX2, LIPC, LITAFD, LRIT3, LRRN4CL, MAPK11, MBOAT4, MCHR1,
MCTS1, MEPE, MORN5, MTMR4, MUC15, MUC16, NAT10, NCAPD3, NECTIN4, NEDD8, NEUROD1, NFILZ, NKX3-2, NMUR2, NTN5, NUTM2A, NUTM2B, OR10A4, OR10H5, OR2B6, OR4D1, OR52H1, OR52P1, OR6F1, PAX6,
PCDHA2, PCDHB9, PDE4B, PDE7B, PDF, PEAK3, PGAM4, PGM5, PIP, PIP5K1C, PLCXD3, PNPLA1, PODN, POTEI, PPP2R5A, PPP2R5E, PRDM2, PRPF31, PRSS38, PSG8, PSMA8, RER1, REX1BD, RFPL1, RHOJ,
RLBP1, RNF34, ROBO4, RPL35, RRAS, RTN4RL1, S100A14, SAA4, SAMD15, SIX4, SIX6, SLC22A14, SLC28A3, SLC36A2, SLC5A12, SLC6A4, SMIM35, SPEM1, SPINK4, SPINK5, SPRR1B, STX11, SULT1A4, SUSD2, SVOP,
SYT7, TADA1, TAL1, TAS2R4, TBATA, TBC1D26, TBXA2R, TCAF2, TCP1, TLR7, TLX2, TMEM222, TNFRSF18, TREML1, TRPV6, TSHR, TSPAN11, TSPAN19, UBE2U, UBQLN1, UCP1, ULBP2, ULBP3, UNC93A, UQCRB,
UROC1, USP38, UTS2B, VSIG1, VTCN1, WDR13, WIPF3, WNT7A, XKR3, YES1, ZG16B, ZMYND10, ZNF479, ZNF525, ZNF750
